Organism: Homo sapiens
Source: Harmonizome dataset CM4AI KOLF21J CRISPRi Gene Perturbation Atlas
Set type: gene perturbation
Association: gene-gene perturbation associations by differential expression of gene A following perturbation of gene B
Measurement: gene expression by RNA-seq

Increased expression (228):
CHST5, RLN1, LY6K, FAM178B, DLK2, CSMD3, BTN1A1, SLC23A1, EMP1, FAM156A, TMEM86A, ALOXE3, UGT8, GPR52, KNG1, FGF5, LOC112694756, AGTR1, DNAAF6, PNLDC1, EOMES, POMGNT1, LRRC8D, DNASE1L2, FGD2,
HAPLN1, PDE7B, HCRTR1, FOXR1, SPDYE4, PEAR1, UPB1, MILR1, GLUD2, ADH1C, AKR1C1, TM4SF1, C8orf74, SOWAHB, PNOC, SPINK14, GRP, SPN, ZNF804A, SLC10A5, CRACD, TMEM71, PGAP3, ADAD1, LYNX1,
ANKRD34A, CXCL1, NCKAP1L, C3orf22, CACNG1, TDRD9, CPB1, MAP3K7CL, FAM90A12, FAM149B1, FOXN4, PLCZ1, MYZAP, COXFA4L2, RNF183, LTF, SOAT2, PNLIPRP1, LTB4R2, PCDHGA9, NOTCH2NLB, CIMAP1B, SMIM35, IHO1, CFAP276,
TEX13D, ARMH2, HBG1, MOV10L1, TIMD4, SAA2, FPR2, FPR1, NTRK1, LOX, SRPX2, CFHR3, HRH4, CD5, OR2A1, TUBA3D, IRF5, CLDN22, BHLHA9, AWAT1, IL5, DMBX1, DNASE2B, OR2AT4, MEOX1,
LURAP1L, DMTN, WFDC8, CALHM3, HMGCS2, PLET1, HAVCR1, TRADD, NPFFR1, CPA3, MAB21L3, ERICH6B, BPIFB3, KRT15, TBPL2, ZNF362, SLC13A1, LCNL1, C11orf91, PRSS1, CLRN1, TBC1D14, TMEM139, OR2L3, DMRT1,
CTSS, DAW1, SLC38A3, CYP2D6, KCNA1, KRR1, GOLGA8S, LY6G6C, LY96, PTPN20, OR52K1, IL40, TEKT5, SLC45A1, ZCCHC12, KLK15, PCDHA13, UTS2R, CHIT1, BCL2A1, ANGPTL3, ATP6V0D2, MAGEA12, LRRC31, GALNT15,
ICAM2, SULT1C3, APOL6, IRX4, TEX38, IL17B, MMP12, TAS2R42, CLCA1, CEACAM20, SSX5, ANXA1, TGM1, BPIFC, CACNG3, LPAR5, PXT1, TPH1, TMX3, FAM81B, CHRM4, PITX2, PATE2, CHAC2, LIMA1,
LNPK, CALCB, UTP6, ARMC8, TTYH3, ZNF441, TXNL1, DRC3, CA12, JUN, WIF1, ZNF81, RFC2, RAB1B, UGGT2, TMPRSS11D, CCDC12, ITGBL1, LEP, ZNF385D, MED30, KDM1A, UPF1, FPGS, SERPINE3,
DNAAF9, RTN4R, HMOX1, NQO2, HYOU1, RIN3, ZNF598, U2AF2, UBE2D2, LRP1B, ZPR1, PIP4K2C, IRAK2, RFC3, RPL19, TAS2R4, GASK1A, SALL1, TSPAN2, CHRNA4, VPS35, INPP4A, PABIR2, DEXI, DRC10,
ZNF432, DSCAML1, FKBP5

Decreased expression (114):
- FDX2 (ferredoxin 2)
- RUMY1 (regulator of UNG2 and MKLN1 interacting yippee protein 1)
- MAPK8IP3 (mitogen-activated protein kinase 8 interacting protein 3)
- RASAL1 (RAS protein activator like 1)
- OR2AG2 (olfactory receptor family 2 subfamily AG member 2)
- LGALS7B (galectin 7B)
- AKR1D1 (aldo-keto reductase family 1 member D1)
- ZC2HC1C (zinc finger C2HC-type containing 1C)
- SH3TC2 (SH3 domain and tetratricopeptide repeats 2)
- MMP3 (matrix metallopeptidase 3)
- KCND1 (potassium voltage-gated channel subfamily D member 1)
- SCAMP5 (secretory carrier membrane protein 5)
- ACSM1 (acyl-CoA synthetase medium chain family member 1)
- ZNF697 (zinc finger protein 697)
- RUVBL1 (RuvB like AAA ATPase 1)
- STX4 (syntaxin 4)
- HYAL3 (hyaluronidase 3)
- NANOS2 (nanos C2HC-type zinc finger 2)
- SPAM1 (sperm adhesion molecule 1)
- ASB17 (ankyrin repeat and SOCS box containing 17)
- SCG2 (secretogranin II)
- GYPB (glycophorin B (MNS blood group))
- AP5S1 (adaptor related protein complex 5 subunit sigma 1)
- GADL1 (GAD like acidic amino acid decarboxylase 1)
- GPR162 (G protein-coupled receptor 162)
- TMEM79 (transmembrane protein 79)
- PCOLCE2 (procollagen C-endopeptidase enhancer 2)
- COL4A3 (collagen type IV alpha 3 chain)
- CHN1 (chimerin 1)
- VN1R1 (vomeronasal 1 receptor 1)
- LYN (LYN proto-oncogene, Src family tyrosine kinase)
- LOC124900192 (uncharacterized LOC124900192)
- TBC1D24 (TBC1 domain family member 24)
- CLDN16 (claudin 16)
- RIPPLY2 (ripply transcriptional repressor 2)
- ITGB3 (integrin subunit beta 3)
- ENTPD2 (ectonucleoside triphosphate diphosphohydrolase 2)
- STRIT1 (small transmembrane regulator of ion transport 1)
- STX11 (syntaxin 11)
- SCML2 (Scm polycomb group protein like 2)
- FLACC1 (flagellum associated containing coiled-coil domains 1)
- INSM1 (INSM transcriptional repressor 1)
- SYNPO (synaptopodin)
- KRTAP5-11 (keratin associated protein 5-11)
- BRD7 (bromodomain containing 7)
- ERICH6 (glutamate rich 6)
- DRD2 (dopamine receptor D2)
- BHMT (betaine--homocysteine S-methyltransferase)
- ZC3H11C (zinc finger CCCH-type containing 11C)
- CEBPA (CCAAT enhancer binding protein alpha)
- ESF1 (ESF1 nucleolar pre-rRNA processing protein)
- FKBP11 (FKBP prolyl isomerase 11)
- NEK7 (NIMA related kinase 7)
- MDGA2 (MAM domain containing glycosylphosphatidylinositol anchor 2)
- OR56A1 (olfactory receptor family 56 subfamily A member 1)
- SCIMP (SLP adaptor and CSK interacting membrane protein)
- ARL13B (ARF like GTPase 13B)
- FAM194C (family with sequence similarity 194 member C)
- KMT2A (lysine methyltransferase 2A)
- ATP5MJ (ATP synthase membrane subunit j)
- AIF1L (allograft inflammatory factor 1 like)
- DLG3 (discs large MAGUK scaffold protein 3)
- MEF2A (myocyte enhancer factor 2A)
- TENT4B (terminal nucleotidyltransferase 4B)
- RPL41 (ribosomal protein L41)
- TXNDC12 (thioredoxin domain containing 12)
- WFDC10B (WAP four-disulfide core domain 10B)
- DLC1 (DLC1 Rho GTPase activating protein)
- ZNF587 (zinc finger protein 587)
- ASB1 (ankyrin repeat and SOCS box containing 1)
- NPY5R (neuropeptide Y receptor Y5)
- RPS6KA4 (ribosomal protein S6 kinase A4)
- SRP14 (signal recognition particle 14)
- SPNS2 (SPNS lysolipid transporter 2, sphingosine-1-phosphate)
- SLCO2A1 (solute carrier organic anion transporter family member 2A1)
- ZNF124 (zinc finger protein 124)
- DNAJC12 (DnaJ heat shock protein family (Hsp40) member C12)
- KCNAB1 (potassium voltage-gated channel subfamily A regulatory beta subunit 1)
- PDCL2 (phosducin like 2)
- HK2 (hexokinase 2)
- SLC16A13 (solute carrier family 16 member 13)
- IFRD1 (interferon related developmental regulator 1)
- CTSH (cathepsin H)
- METTL27 (methyltransferase like 27)
- CDH6 (cadherin 6)
- TRAF3IP3 (TRAF3 interacting protein 3)
- NOL4 (nucleolar protein 4)
- GVQW3 (GVQW motif containing 3)
- KIF2A (kinesin family member 2A)
- SEMA7A (semaphorin 7A (JohnMiltonHagen blood group))
- RCSD1 (RCSD domain containing 1)
- ETFBKMT (electron transfer flavoprotein subunit beta lysine methyltransferase)
- HCFC2 (host cell factor C2)
- KLHL25 (kelch like family member 25)
- AGGF1 (angiogenic factor with G-patch and FHA domains 1)
- SLC8A1 (solute carrier family 8 member A1)
- GSN (gelsolin)
- DDHD1 (DDHD domain containing 1)
- LRRC28 (leucine rich repeat containing 28)
- CRK (CRK proto-oncogene, adaptor protein)
- PCDH15 (protocadherin related 15)
- SPIN4 (spindlin family member 4)
- COMMD7 (COMM domain containing 7)
- TAGLN3 (transgelin 3)
- IGF1R (insulin like growth factor 1 receptor)
- FBLL1 (fibrillarin like rRNA 2'-O-methyltransferase 1)
- ADGRD2 (adhesion G protein-coupled receptor D2)
- DNER (delta/notch like EGF repeat containing)
- ODAD4 (outer dynein arm docking complex subunit 4)
- PQBP1 (polyglutamine binding protein 1)
- GNAQ (G protein subunit alpha q)
- FAM117B (family with sequence similarity 117 member B)
- VRK1 (VRK serine/threonine kinase 1)
- RAB3IP (RAB3A interacting protein)

Gene set: MPV17
MpV17 mitochondrial inner membrane protein. This gene encodes a mitochondrial inner membrane protein that is implicated in the metabolism of reactive oxygen species. Mutations in this gene have been associated with the hepatocerebral form of mitochondrial DNA depletion syndrome (MDDS). [provided by RefSeq, Jul 2008] (NCBI Entrez Gene Database, 4358)
